Gene set: CPC014 PC3 24H-hy-10459-10.0
Species: Homo sapiens
Database: Enrichr library LINCS L1000 Chem Pert
Set type: genes differentially expressed after treatment with a drug or compound
Resource: https://clue.io/

Up-regulated or higher (109):
ANGPT2, IL17RC, TAF1A, CYP51A1, EN1, CYP2W1, NBR1, IDH3B, HSPA1L, PKLR, EHD3, HNRNPA3, MAPRE3, WNT7A, PPFIBP2, ARHGAP33, PPIA, RASGRP2, WDR59, NCR3, MT1G, POU3F2, JUN, CTNNA1, ARHGAP19,
ATXN2L, IL27RA, GTF2E1, CALU, ITIH4, PRCP, ULK2, PATJ, EPS15, TM4SF1, APOBEC3A, HUS1, PIGF, NOX5, ID3, HUNK, ATOSB, PAX4, AKAP13, PRDM5, HAVCR1, DCAF11, MEIS3P1, LHFPL6, CREM,
KLK13, ARHGAP35, COCH, CDK10, IDUA, GRK6, ITPR1, NSUN6, TBC1D1, GPRASP3, WASHC4, NEU2, ITCH, NRSN2, RTN3, NOX4, CYP1A2, NPAS2, TCP10L3, NR4A2, MTMR7, ITGB4, MAP2K2, WSB2, KCND3,
SYTL2, LY75, AVEN, SHTN1, TFCP2, TCF3, CCND2, KCNA3, PLCE1, PTMA, LOX, ITGB5, DTNA, BRD3OS, NRTN, KLRC3, TM9SF1, ISG20L2, KDM4A, WFDC8, PNP, PSMA2, ITPK1, RAD50, ATXN10,
KLHL22, RPAIN, OGT, MIS18A, BCL7C, C11orf71, ID4, CCDC59, HTR5A

Down-regulated or lower (162):
CCL18, CCR9, DDX5, AFM, ARHGAP25, HK1, RPL39L, CES3, HDAC6, BBS4, FERMT2, MAP3K4, ZC2HC1C, MTERF3, BNC2, CNOT4, CEP83, EED, FGFR2, ADGRB3, PSME2, BAMBI, CIITA, ALMS1, DIP2A,
ETFA, ATF6, FBXL6, DAG1, GFPT1, ARHGAP33, LYRM1, CENPM, DSG2, CACNB1, AKT3, CHD9, SESN1, STAT5B, DDX3X, CAPNS1, NIPSNAP1, ARID4B, MYL9, SOX11, METRN, HIKESHI, ASB1, CTNNA1, HEBP1,
RAB11B, ALOX15B, NPC1, ADGRE3, RECK, BTC, C3, C8A, HROB, EHMT1, C2CD2, DAXX, AP3S2, ADM, RBM6, SATB1, CIAO3, CD86, BCAT2, FBXO11, CLASP1, ABCA6, CRK, CRYGC, IQGAP1,
BAD, SIRAL2, CAPRIN1, CCL5, ACAT1, GRIN1, ADAM23, ATP6V1D, HLTF, SH3BP5, EML3, AKR1C1, DICER1, H2BC5, CHMP6, BRF2, ELF5, PRR7, ALOX12, LPCAT4, FAM117A, CCN2, CCL19, CASP3, RFC2,
FAM13A, CALM1, ESRRA, BHLHE40, DOC2B, EIF2B3, APEH, ARL3, CCHCR1, SGCB, COASY, AURKA, ACTB, SCP2, GNPDA1, BICD2, ATXN7L1, CRY1, CTSD, LINC00574, EPRS1, CENPC, DNAH3, PARP1, EPHB1,
C10orf95, AIM2, HNRNPH2, BNIP3L, AOX1, ASIC3, AMACR, TRIB1, ACKR5, GABRG2, ARIH2, BECN1, ZNF451, DEGS1, ARPC2, CHIC2, MAPKAPK2, HAND2, GFI1B, ADCY1, HBB, AQP1, ATP8B4, B3GALT1, ALAD,
DENR, BCL10, OXCT1, OARD1, CREB3L1, DDOST, GIP, UTP25, CD6, JMJD6, PSMD2, ARL1
